# catharanthine

Organism: Homo sapiens
Source: Harmonizome dataset LINCS L1000 CMAP Chemical Perturbation Consensus Signatures
Set type: small molecule perturbation
Association: gene-small molecule associations by differential expression of gene following small molecule perturbation
Measurement: gene expression by L1000 assay

Increased expression (16):
MAGEA11, MRPS16, SLC25A3, NCK1, EIF1AY, SCGB1D1, RPL12, HSPA8, TRAPPC6A, LCK, HSPD1, RPL35A, DLGAP1, KDM5D, EFCAB6, SLC15A2

Decreased expression (4):
TSPAN4, SMC1A, DEGS1, UPK2
